Gene list: CPC016 A549 24H-sr 142948-10.0
Species: Homo sapiens
Database: Enrichr library LINCS L1000 Chem Pert
Set type: genes differentially expressed after treatment with a drug or compound
Resource: https://clue.io/

Up-regulated or higher (82):
AICDA, ANK2, APOOL, ARFRP1, ARHGAP33, ARL6IP1, ARL6IP4, ASB4, ASB6, ASMT, ATP2C2, BCL2, BMP8B, BOP1, C2orf72, CALU, CBLB, CCNF, CIZ1, CNPY2, CTSE, DNAH9, DPT, EDA2R, EIF2S2,
EN1, EPS15, FZD2, GAA, GALNT3, GGA2, GLRX, HRC, HSPA13, ISL1, JAG1, KCND3, KCNJ12, KCNK7, LEPR, LSM5, LYN, MTF2, MYBL2, NOX4, NSUN5P1, OGT, OR7A5, PACRG, PDE4DIP,
PEA15, PGGT1B, PIP, PPFIBP2, PPIA, PPP2R5A, PXN, PYY, RAB11FIP2, RAB3GAP2, REX1BD, RFX1, RGS5, RIMS2, RPL31, SHTN1, SLC30A10, TMED10, TNFRSF25, TWF2, WNT7A, WSB2, ZNF783, ZNF787, ZNF79,
ZNHIT2, ZNHIT3, ZNHIT6, ZSCAN12, ZSCAN16, ZYX, ZZEF1

Down-regulated or lower (55):
ANXA2P2, UBE2L6, SLC25A13, ADGRE5, DPY19L2P2, TBPL1, DNPH1, ZSWIM1, HCG4, CDH3, ATN1, ALDOA, TLE1, TXNRD1, CRYGB, COPS8, CAPRIN1, ALDH9A1, CAPN9, APEH, COPZ2, NAXD, KNOP1, COA3, TMEM109,
LINC00574, TENT5C, PPIE, LDAH, ABCA6, CALM1, DKC1, AMZ2, CYLD, KLHL9, CLEC1B, NPAS2, MYCBP2, BATF, IL13RA1, CCL18, CREBL2, DHRS2, ZSCAN5A, ANKRA2, CCNB1, BCR, AMT, TAF6, DSG2,
ESRRA, IFNGR1, ARRB2, CRYGC, GMFB
